Organism: Homo sapiens
Source: Harmonizome dataset Carcinogenome Chemical Perturbation Carcinogenicity Signatures
Set type: small molecule perturbation
Association: gene-small molecule perturbation associations by differential expression of gene following small molecule perturbation
Measurement: gene expression by L1000 assay

Increased expression (35):
- MLLT11 (MLLT11 transcription factor 7 cofactor)
- HOXA10 (homeobox A10)
- STIMATE (STIM activating enhancer)
- DYNLT3 (dynein light chain Tctex-type 3)
- PPARG (peroxisome proliferator activated receptor gamma)
- P4HTM (prolyl 4-hydroxylase, transmembrane)
- C2CD2 (C2 calcium dependent domain containing 2)
- PEX11A (peroxisomal biogenesis factor 11 alpha)
- CARMIL1 (capping protein regulator and myosin 1 linker 1)
- CBR3 (carbonyl reductase 3)
- NOTCH1 (notch receptor 1)
- ADRB2 (adrenoceptor beta 2)
- PFKL (phosphofructokinase, liver type)
- GATD3 (glutamine amidotransferase class 1 domain containing 3)
- NUDT9 (nudix hydrolase 9)
- AGPAT3 (1-acylglycerol-3-phosphate O-acyltransferase 3)
- NOL3 (nucleolar protein 3)
- CSK (C-terminal Src kinase)
- TREM1 (triggering receptor expressed on myeloid cells 1)
- STK10 (serine/threonine kinase 10)
- GSTZ1 (glutathione S-transferase zeta 1)
- MAP7 (microtubule associated protein 7)
- JADE2 (jade family PHD finger 2)
- CHN1 (chimerin 1)
- TNS3 (tensin 3)
- YRDC (yrdC N6-threonylcarbamoyltransferase domain containing)
- TEX10 (testis expressed 10)
- PMP2 (peripheral myelin protein 2)
- ERO1A (endoplasmic reticulum oxidoreductase 1 alpha)
- MTG1 (mitochondrial ribosome associated GTPase 1)
- RRAGA (Ras related GTP binding A)
- THEM6 (thioesterase superfamily member 6)
- EXOSC4 (exosome component 4)
- HOXA10-HOXA9 (HOXA10-HOXA9 readthrough)
- FCN1 (ficolin 1)

Decreased expression (22):
PCNA, KDM3A, CDKN1B, SLC7A5, CDC20, OXA1L, TRIB3, CCNB2, SPAG4, NVL, PRPF4, HSPA8, RFC2, WDR7, DUSP11, LSM5, DHRS7, MZB1, FIS1, EIF2D, GALR3, CITED2

Set: CRCGN014_HEPG2_3H:J02
triphenylphosphine oxide 20.12 um perturbation at 3 h in HEPG2 (Carcinogenome)
